H19 experiment 244
Mus musculus, LncRNA2Target, expression changes after lncRNA knockdown or overexpression

Genes that go up (874):
Fbh1, Camsap2, D230017M19Rik, Mon1a, Me2, Shcbp1l, Cpne7, Ngef, Atxn7l3b, Hk1, Cep290, Rnf40, 1700003E16Rik, Kdelr1, Mink1, Wdpcp, Gm12955, Krt13, H19, Pi4k2b, Ano5, Ehd3, Gusb, Cnksr3, Krt19,
Rrp1b, Dusp15, Gm15454, Ints7, Washc2, Ift56, Tmem164, Xrcc5, Plekhb1, Kif9, Cradd, Hsf2, Nap1l3, Tspan14, Sec24d, Iars2, Grhl3, Vpreb1a, Galk2, Myo7b, Adgrb2, Polr3f, Dhx34, Trp53inp1, Rps6ka1,
Mettl27, Lpcat3, Tiparp, Cog6, Tex9, Agtrap, Tmem260, Vps54, Nudt12, Hltf, Ttpal, BC034090, Sack1b, Snx1, Ppp6r1, AI661453, Foxred1, Eml6, Mib2, Washc5, Hycc2, Adam8, Ca11, Zdhhc24, Nqo1,
Cckbr, Gbp11, Uaca, Gnb5, Plpp6, Gbp8, Arhgap18, Rock1, Acap2, Cd300lb, A230057D06Rik, Nabp1, Ppp3ca, Zfp819, Tnpo1, Prdm4, Chic1, Chuk, Golph3, Zkscan1, Dera, Gm16146, 9330159F19Rik, Smtnl1, Or6c213,
Spire2, Dync2i2, Inpp5k, Stap2, Hbs1l, Fnip1, Lrrk2, Cbx5, Il33, Atp6v0a2, Gtf2h4, Zmpste24, Ripk3, Slc52a2, Vwa5a, Pitpnc1, Agps, Cela3b, Ext1, Blcap, Dhx32, Tmem250, Rnf19b, Slc35h1, Alk,
Ift122, Lrrc49, Phka1, Impa1, Tafa5, Smyd4, Fbxl19, Atosb, Gfm1, Tgoln1, Plscr1l1, Arvcf, Gm8152, Enpp5, Kdm5b, P3h1, Erp44, Dll1, Abhd2, Lrrcc1, Azin1, Usp11, Klhdc10, Pi15, Pigv,
Arc, Eml1, Cyfip1, Slc35a5, Slc6a15, Rwdd2b, Ap1m1, Dtna, Kidins220, Tnfaip2, Tbrg4, Prkar2a, Sctr, Dnaaf9, Tpr, Sppl2b, Copz1, Abhd10, Prkab1, Cacul1, Lmln, Scnn1b, Picalm, Fetub, Ankef1,
8030451A03Rik, Gm16169, Ferry3, Fbxo36, Pigq, Ist1, Pigm, Tut1, Tbc1d4, Manba, Tppp3, Cdc40, Mia2, Agpat3, Ezr, Helb, Ap3b1, Nek4, Eif2ak4, Tcim, Rnf167, Sun2, Fhl1, Atxn1l, Tnks2,
Qsox2, Alox12, Lipa, Gpt2, Usp8, Shisa2, Antxr2, Atp7a, Armc5, Npat, Wars2, Limk1, Hspbp1, Ip6k1, Arb2a, Arsa, Acer3, Adamts2, Apmap, Ell2, Plxdc2, Tbc1d13, Gm40649, Itsn2, Zranb3,
2900092O11Rik, Ccdc92, Naglu, Pacs2, Ccdc182, Tbc1d9b, Mterf2, 6030458C11Rik, Atpsckmt, Sting1, Unc119b, Tspan5, Orc5, Fam149a, Kyat3, Lurap1l, Asap3, Mab21l3, Mbd4, Nfe2l1, Amot, Acadsb, Or2b6, Sf3b2, Dglucy,
Gla, Aldh3a1, Tmem183a, Gm5356, Cd82, Spef2, Ube3b, Gm5417, Crot, Zbtb43, Ppic, Kctd20, Esrrb, Aig1, Serinc3, Gm21321, Cited4, Mmp11, Rspry1, Trpv3, Hsp90b1, Kctd10, Anxa2, Itpripl2, Met,
Rundc3a, Adgre5, Tmem198b, Ppil6, Rmnd5b, Qars1, Fgd4, Gm11242, Pax5, Snx5, Spry2, Mcpt8, Ift88, Mir6905, Hspb1, Sdad1, Magea6, Copa, Prkch, Itih2, Taf1b, Dguok, Agt, Nub1, Ssu2,
Pafah1b1, Msn, Pepd, Sspn, Fndc9, Togaram1, Man1a, Slc2a6, Ca13, Aftph, Tpra1, D2hgdh, Gm7626, Opn3, Nudt17, Dnajc12, Nbr1, Alox5, S100a11, Srxn1, Fancg, Gcnt1, Hmgn3, Adck1, Tlr6,
Fmo2, Gbp4, Tiam2, Trpm6, Pofut1, Lig3, Gm7846, Fap, Dixdc1, Ncoa5, Vma21, Gtf2e1, Cast, Cep126, C030006K11Rik, Nab1, Fzd6, Prkar2b, Chd1, Fzd3, Ift140, Gm7476, Meak7, Mapk1, Nwd1,
Trmt9b, Gnb4, Zfand4, Spata32, Map3k3, Atp6v1b2, Rfx5, Il18, Abcd3, Chic2, Gatm, Ganab, Acsl3, Tha1, Slc25a40, Kdm2b, Trit1, Parg, Gcc2, Klc3, Fem1b, Col18a1, Odad4, Fbf1, Cep135,
Rhobtb3, Lta4h, Lmo7, Clcn3, Map2, Gorasp2, Ddx19b, Gclc, Slc41a2, Ric1, Arf4, Crebl2, Nceh1, Gfus, Pak6, Ifi30, Atp2c2, Igsf11, Lmf1, Ttc39a, Mir7687, Naga, Vps35l, Fdxr, Cd55,
Coro1c, Prpf40a, Btc, Alg3, Sesn2, Kat8, Cd2ap, Caap1, Gpcpd1, Txlng, Glmp, Mboat2, Capn2, Srp19, Mylk2, Sdc2, Lclat1, Sgip1, Mcl1, Map9, Hgfac, Hephl1, Aldoc, Mir182, Arid3b,
Fgf1, Nbas, Lzic, Hdac5, Cdkn1b, Eps8l2, Sepsecs, Sulf1, Zdhhc13, Plat, Btg2, Irak4, Snx10, Taf9b, Pam, Slc35a2, Lrrc61, Wipi2, Cbfb, Heatr5a, Nme7, Tmem127, Ahi1, Ccng1, Auh,
Rad51c, Eprs1, Taf1, Cep164, Tmem43, Pcdhb14, Cpe, Sacs, Gm39132, Nup50, Arpc2, Trim16, Gnl3l, Net1, Cep89, Gm27008, Mtdh, Ubfd1, Wdfy1, Gipc1, Nherf1, Pcm1, Lsg1, Crybg1, Gm29593,
Tbc1d9, Pnpo, Ca2, Slc68a1, Aplf, 3110040N11Rik, Fcgr4, Med24, Enho, Igf2r, Marchf8, Rhoj, Ift80, Nfatc2, Atp6v0d1, Pla2g7, G6pdx, Pdgfa, Acvr1b, Dnai4, Prkaa1, C630043F03Rik, Arhgap6, Slc39a11, Enkd1,
Atp1a1, Fscn1, Il1rn, Arhgap1, Nr3c2, H13, Dync1li1, Tceanc, Tdrd9, Mrpl37, Cxcr4, Neo1, Myh14, Ints10, Mogat2, Mkrn1, Smim20, Cul5, Agmat, Armcx1, Hexb, Tbc1d22a, Plekho2, Fer1l6, Slc17a7,
Zfyve16, Iqcg, Paqr8, Lrrc27, Mlycd, Sowahc, Nin, Rps6ka2, Wdr3, Enox2, Nrcam, Spg11, Ddb1, Snrnp200, Evi2a, Or6c202, Pbx2, Slc25a24, Katnal2, Dhrs7, Amer1, Ralgds, Gbe1, Mrpl58, Noct,
Zfp52, Tes, Fndc10, Gtf3c3, Twf2, Nagpa, Dnajc27, Sptlc2, Mex3c, Rpgr, Kcnj6, Copg2, Rnh1, Arid4a, Frk, Fam171b, Gm11787, Tmed8, Top3b, Map4k3, Gpr137c, Mtus2, Platr13, Pde4b, Ttc41,
Mllt3, Mxd4, Pkn2, Gas2l1, Mettl26, Exoc5, Cep76, Six1, Hps3, Fam185a, Cfap119, Cdkl2, Zfand5, Nlrp10, Cpox, Ccdc88a, Sptan1, Kpna6, Ifrd1, Gm11579, Gm12341, Zc3h12d, Ift25, Ttc21b, Tmem123,
Lims1, 2310016G11Rik, Gpbp1l1, Upp1, Tm7sf3, Prpf38a, Cxcr6, Shc2, Mamstr, Letmd1, Agap2, Slc19a2, A430078I02Rik, Dennd2a, Gbp10, Arid3a, Baiap2, Letm1, Kcnk2, Magi3, Pitrm1, Bbs1, Pde6a, Pnp, Zc4h2,
Slc30a4, Ppp4c, 6330403L08Rik, Slc33a1, Fuca2, Pdlim3, Nubpl, Nol4, Pnrc2, Esyt1, Laptm4b, Isg20, Rgs12, Taf11, Otud5, Fos, Otud4, Gm5113, Cfap69, Zfp266, Dnah1, Gm17766, Tgfbr2, Ttc8, Des,
Fhip1a, Tcaf2, Senp3, Serping1, Slc2a1, Prkcsh, Ackr3, Arhgap29, Gbp9, Epb41, Yipf6, Actr6, Gnai2, Gpnmb, Xpnpep1, Lrrc4, Gramd1c, Adck2, Suco, Plekhg4, Nap1l2, Pvr, Ccdc190, Nras, Abhd4,
Myo7a, Mief1, Zcchc4, Col5a3, Rtn4rl1, Lhfpl2, Xpo5, Gm9103, Rnf128, Ywhaq, Lztfl1, Homer1, Tbc1d32, Poc5, Lrrc30, Gm6733, Trib1, Ubn1, Cfap300, Magea5, Phyh, Cpt1a, Megf9, Vat1, Ift46,
Gm8700, Tecpr1, Stx12, Gale, Fyn, Frmd8, Galnt6, Tyk2, Add2, Ap2a2, Stk4, Kdm5a, Sh3gl1, Tnr, Ankmy2, Pcdhb7, Amdhd2, Lgi2, Cfap46, Stat3, Pde5a, Wdr35, Kif21a, Klhl28, Angel2,
Snx16, Tcta, Clic4, Prkx, Pex6, Fads6, Ppip5k2, Ptbp2, Bloc1s6, Pld2, Mapkapk2, Csnk1a1, Trpv2, Ap1b1, Rgs14, 9530018F02Rik, Dna2, Odad3, Cog3, Apaf1, Cep57, Niban1, Gdpd1, Taf2, Axl,
Ccdc187, Triobp, Gatb, Lzts1, Got1, Ppp2r2b, Smc5, B4galnt4, Dnaaf1, Ints14, Esyt2, Spata45, Eogt, Zfp940, Marchf9, Add1, Slc25a16, Etf1, Anxa7, Mcrs1, Cmtm6, Arpc1a, Lrrc1, Dynlt2b, Thoc1,
Mmp13, Plcb1, Fbxw8, Gnb2, Klhl20, Zfp568, Spata6, Ro60, Swt1, Bbs5, Pierce1, Atp2b1, Lmbr1l, Creb1, Tapbp, Spcs3, Smarcb1, Osbpl8, Slf2, Abhd12, Asb5, Hdc, Ctc1, Bbs4, Esr1,
Tbpl1, Dpysl2, Vsir, Fyb1, Nlrp6, Cyth3, Ube3c, Xpnpep3, Tbc1d12, Relch, Pgap6, Tgm5, Pdss2, Poldip3, Gmppa, Cd1d1, Dab2ip, Sbk2, Cep15, Tmed5, Pds5a, Ermp1, Odf2l, Btbd17, Sec23ip,
Rgs16, Sdccag8, Tspan1, Ap5m1, Sqstm1, Map2k3, Calhm1, Trappc11, Cnppd1, Daam2, A930038B10Rik, Gmfb, Wfs1, Spata7, Ubl3, Gm15429, Ap2b1, Acad10, Pus10, Cyp4v3, Teshl, Ttc12, Agbl1, Tspyl4, Gpr137,
Hectd2, Nebl, Parp2, Tbl1x, Lrrc8d, Slc30a1, Poli, Clip1, Srp72, Txnip, Krt9, Dgkd, Smarcd2, 4930505O20Rik, P2rx6, Ktn1, Cog2, Ppif, Rhobtb1, Ctsh, Gm10643, Pcdhb16, Hace1, H3c15

Genes that go down (804):
Ptgfrn Zbtb18 Dcun1d3 Psmd7 Ttc3 Gm11515 Rps6ka4 Fam241a Ppp6r3 Tas1r1 Naa30 Serinc1 Ppp2r5d Otog Nt5dc3 Zfp148 Socs6 Gle1 Igha Pign Fgf21 Chrd Mb Lpin2 Epha4
Srrm4os Pramex1 Art1 Mllt11 Rbm20 Gdf5 Plcg1 Gpi1 Smim1 Casq1 Zfp292 Ccnj Clec2d Fst Pik3r2 Ube2l3 Tsc22d1 Fam53b Ntn4 Acvr2a Bpnt1 Igfn1 Surf1 Gfra2 Kctd5
Ikbkg Tgfb3 Coq8a 8030423J24Rik Pou2af1 Slco5a1 Fez2 Grpel2 Rassf2 Il21r Ucp2 Timm29 Hsd17b7 Pank3 Gm4815 Gfer AI464131 Rad52 Adam23 Erlin2 Cacnb1 Fzd2 Cry1 Uevld Nptxr
Kcnq4 Pkp1 Grtp1 Ss18 Vav2 Pgm3 Agfg1 Arl4a Il2rb Zeb1 Tmem151a Dcp1a Scaper Mir181a-1 Usp15 Snx30 Pgrmc2 Cmtm4 Scamp2 Tmem158 Sema3a Abi2 R3hdml Gal3st2 Gm15826
Ints15 Marchf11 Pbld1 Rela Dexi Rc3h2 Rab11fip4 Fgfbp1 Gm12580 Col19a1 Sbno1 Ubqln1 Prpsap1 Pfkm Kdsr BC051019 Ptprf Hsd17b13 Sh3pxd2a AI597479 Dclre1b Eaf1 Zhx2 Casp3 Pkhd1
Eif3j1 Psg19 Edem3 Tuft1 B230219D22Rik Ldb3 Gm5979 Rtf1 Surf4 Plpp5 Htr2b Adgrf3 Tmem50b Itgad Atp11a Srl Gm10683 Sgcb Dusp28 Klf4 Pkp4 Synb Ifnar1 Atp6v1e2 Hmox1
Gja1 Peds1 Flcn Rbsn Rdx P2rx5 Ppp2r1b Meioc Ibtk Rbm38 Glt28d2 Slc44a4 Ubl7 Arfgap3 Stx17 Pcbd1 Tgfbr1 Nfkb2 Rassf3 Rab40b Gm4800 Plscr3 Gm14421 Kcnj12 Rps6kb1
D5Ertd579e Tnfaip3 Tapt1 Mmachc Mylpf Fbxo7 Mms19 Gid4 Vps45 Rtn4ip1 Ighd Zdhhc17 Zfp973 Rab4a C2cd2l Senp6 Ttll12 Nr4a2 Mark3 Mir6415 Smad2 Sco1 Myh6 Hid1 Lrp12
Unc13d Coa5 Pias2 Sap30bpos Phldb2 Porcn Tcf20 Asb14 Mapk11 Gm45086 Actc1 Ccdc50 Tfeb Sh3bp4 Mybph Clcn7 Ss18l1 Sort1 Dusp18 Pygm Mir133a-2 Mzt1 Inpp4b Ctrb1 Elmo2
Klhl26 Rab11a Fig4 Myl2 Slain2 Zfp91 Dmd Pnpla7 Rfk Rab8b Mfap1b Wnt10a Chrne Magee1 Slc12a2 Desi2 Gm8941 Trappc2 Bfsp2 St3gal3 Aldh1a3 Psmd1 Lamp2 Zfand6 Sike1
Mapt Gm6366 Obsl1 Nars2 Morc4 Cdk16 Ca3 Snrpb Inava Cpne2 B3glct Ywhah Gja5 Ly75 Rab3a Sack1h Rbm15b Niban2 Clns1a Pip4k2b Atg12 Ppfibp2 Tmem182 Cert1 Tmem184b
2310020H05Rik Saraf Zbtb47 Chst13 Schip1 Atp1b1 Tmem87b 4930544I03Rik Pick1 Arpp21 Mcu Alcam Itch Pou2af3 Jagn1 Mapkap1 Serpinb9c Col25a1 Cyb5b Igdcc4 Stat5b Lrrc14 Bloc1s5 Fyco1 Vasn
9530068E07Rik Gm11957 Galnt7 Tmx4 Nploc4 Bhlhe40 Ints8 Il34 Prkag3 Tg Rep15 Ncbp1 Leprotl1 Kdm1a Kpna1 N4bp3 Prnp Zfp966 Fermt2 Pdlim1 Tsen15 Ins2 Myhas Gm7804 Elmod2
Gm38534 2310043M15Rik Cr1l Tubgcp6 Myh7 Atp2a2 Zfp532 Phex Btrc Snx13 Smim22 Padi2 Pigx Dusp3 Ly6c2 Gsr Tbx18 Tspan7 A430010J10Rik Mttp Gm8703 Pmaip1 Slc7a5 Oxr1 Klhl2
Cyb5r1 Cx3cl1 Myog Erbb2 Plpp1 Gns Exoc4 Syngr1 Rap1gap2 Slc66a3 Fam167a Duox2 Heg1 Abhd17a Txnrd1 Cnnm2 Gm38403 Akirin1 Fam3c Chp1 Ly6a2 Ajuba Cyp27a1 Ankmy1 Ptpn9
Stau2 Rbm18 Fbxo17 Abcc9 Mgrn1 Myh1 Rab28 Otud7b Prxl2b Il1rap Rilpl1 5031439G07Rik Gm16702 Capn3 Rasgrp2 Cited2 Mtmr1 Ephb6 Tmem202 Tor3a Lman1l Rchy1 Clasp2 Cyld Adamtsl2
Med15 Pde4c Ranbp6 Gm14635 Ankrd40cl Slfn5 Tmem184a Pex19 Spring1 Stam2 Zranb1 Syt12 2610008E11Rik Tmem106b Heca Dpagt1 Ptpra Afap1l1 Cemip AI839979 Lgals8 Fbxw11 Gprc5c Stk11ip Cdc42ep4
Fhod3 Epn2 Hipk3 Galnt14 Samd8 Dhdds Vps13a Hs6st1 Mir7015 Nek9 Ctsw Gm7292 Rnf166 Smyd5 Eif4e2 Ppp2r1a Nsmaf Krt80 Adamtsl3 Ptpn3 Ntn5 Limd1 Arl5a Calcoco1 Dnajb5
Vps39 Gm11525 Csrp3 Usp38 Ide Lage3 Ms4a8a Cul4a Pak2 Vmn1r208 Rrad Selenof Gm13394 Entpd3 2310002L09Rik Rnf11 Jam2 Mir7074 Gm17494 Ppp1r14b Snrnp27 Rhobtb2 Gopc Hus1 Evi5
Map3k19 Pdpk1 Morc3 Col8a2 Plp2 Dhtkd1 Wdr48 Rflnb Mef2c Arhgap20 Nup155 Pcgf3 Hycc1 Rgmb Dcaf12 Upk1b 1110002E22Rik Stag2 Slc5a6 Pwp2 Aldh1l2 Trp63 Ptbp3 Csrnp2 Ppm1f
Pea15a Mtf2 Riox2 Ccng2 Tk2 Prelid3a Gask1b Fam8a1 9530026P05Rik Ctxn3 Gm17072 Gm2139 Paqr3 Or6c207 Ptcd3 Rnase6 Trim8 Maco1 Casq2 Map3k14 Hsdl1 Ptprb Slc35f5 Ube2q2 Ptpn11
Cacna2d2 Elac1 Map3k7 Sh3glb1 Acsl6 Tmem200a Myom1 Lrrc8b Tnni3 Popdc2 Uqcc1 Cdk2 Gapvd1 Fabp12 Flii Gm36377 Chfr Nt5dc2 Ppp2r3c Adipor1 Cask Gm7229 Garre1 Syt8 Sel1l
Usp3 AW112010 Stradb Cnih4 Gm14295 Fgfr3 Lgals2 Taf5l Tomm34 Synpo2l Ivns1abp Me3 Srr AU021092 Npnt Smpdl3a Gpr153 Usp44 Mogs Adcy9 Arx Ube2e2 Cfap52 Pkia Ctsc
Pgap1 Alpk3 Il17ra Kctd21 Sec61a2 Pcdh7 0610039K10Rik Xylt2 Timp3 Gm5461 Smurf2 Stx11 Gm9658 Nipa2 Prkacb Cnr1 Ago4 Gab2 Faf1 Phf1 Cap2 Msh3 Tead4 Mfap1a Serpinb1a
Kifc3 Kdm1b Cers6 Hrc Ucp3 Prkab2 Zpld1 Zfp652 Camk2b Ncs1 Abraxas2 Cd79b Igf2 Kif3b Tle4 Abra Pdzrn3 3300002P13Rik Erbb3 Plet1 Actc1dt Fam114a2 Nox4 Cdv3 Fzd9
Srpk3 Nek8 Pacsin1 Tfdp2 Emc8 Rapgefl1 Exd2 Mesd Dip2c Kif13a C1qtnf3 Reep1 Mir1983 Gprasp1 9930111J21Rik1 Mfsd12 Nck1 1700064H15Rik Cd36 Rhox10 Hip1 Gm9169 Zfp667 Or7g12 Tnfrsf19
Or6c1 Gm15593 Fgfrl1 Caml Atp13a3 Gm4986 Rragd 4921501I09Rik Tmod1 Vps8 Large1 Ppp1r3a Cdc42ep1 Tbx15 Tspan12 Ephb2 Ctnnd2 Fbxo34 Nelfb Arl8b Tcap Uggt1 Itgb8 Atf2 G3bp2
1300002E11Rik Rhoq Cnot7 Kcnk5 Gm31326 Nckap1l Mosmo Inpp5d Anapc5 Gm12506 Tbc1d1 Scd2 Foxj3 Cnot4 Ifitm10 Gm5644 Wif1 Rogdi Patj Eno1b Zc3h7b Edil3 Atp13a5 Myl4 Setd7
Chmp3 BC024063 Gm6524 Armc2 Tfg S1pr5 Dhrs7c Fn3k Aff4 Wsb2 Hecw2 Myoz2 Tcf23 Fbxl22 Il20rb Snx27 Cep43 Apeh Cilp Armcx2 Erln Rab9 Gldc Sntb1 Kctd7
Gm11517 Serpinb9d Siah2 Jmjd4 Ptdss1 Cul3 Ankrd13a Ypel5 Tmem177 Mitf Reep5 Nppb Dio2 1700029E06Rik Nptx1 Vps33a Vegfc Psg28 Gm6831 Fam107a Mir8100 Dcaf11 Lpar1 Plpp7 Tubb6
Smim5 Lgi1 Czib Qki Or8b40 Klhl31 Slc49a3 Grin3b Gdf11 Serinc2 Triml2 Ppp2r5a Gm2829 Atp1b3 Robo2 Nherf2 Ndufaf4 Ppp1r21 Rbfox1 Gm12165 Serpinb9e Spire1 Dcun1d2 Sh2d4b Il6st
Spmip8 Fktn Necap1 Tmem201 Crls1 Gadd45a Zfp106 Ctss Scgb1a1 Mvb12b Cecr2 Samd4 Zbed4 Dcaf6 Cep97 Myh2 Stc2 Atf6 Fzd1 Ophn1 Gpr174 Vangl1 Ankib1 Ablim3 Ankrd2
Atp1a2 Metrnl Mknk2 Usp22
